Gene set: Genes Down-Regulated In WT Mice Treated With AAV9-Eif2a-Nme1-EF2a-GFP Vs Control GSE141856
Species: Homo sapiens
Database: Enrichr library HDSigDB Human 2021
Study: GSE141856
Set type: gene signatures collected for Huntington's disease research
Resource: https://www.hdinhd.org/

Genes (41):
- SYNJ2BP (synaptojanin 2 binding protein)
- MAN1A2 (mannosidase alpha class 1A member 2)
- EIF2S3B (eukaryotic translation initiation factor 2 subunit gamma B)
- APLP1 (amyloid beta precursor like protein 1)
- TMSB4X (thymosin beta 4 X-linked)
- ANKRD33B (ankyrin repeat domain 33B)
- TSPAN7 (tetraspanin 7)
- PTPN5 (protein tyrosine phosphatase non-receptor type 5)
- SEC61A2 (SEC61 translocon subunit alpha 2)
- CELF3 (CUGBP Elav-like family member 3)
- CAPRIN1 (cell cycle associated protein 1)
- CA11 (carbonic anhydrase 11 (inactive))
- ITM2C (integral membrane protein 2C)
- HPCA (hippocalcin)
- CYLD (CYLD lysine 63 deubiquitinase)
- CHD8 (chromodomain helicase DNA binding protein 8)
- TSNAX (translin associated factor X)
- SERPINE2 (serpin family E member 2)
- POLB (DNA polymerase beta)
- CCNT2 (cyclin T2)
- COX8A (cytochrome c oxidase subunit 8A)
- CNTN4 (contactin 4)
- CLASP1 (cytoplasmic linker associated protein 1)
- GAS5 (growth arrest specific 5)
- APOE (apolipoprotein E)
- CLK4 (CDC like kinase 4)
- SERBP1 (SERPINE1 mRNA binding protein 1)
- PPP1R1B (protein phosphatase 1 regulatory inhibitor subunit 1B)
- NDRG4 (NDRG family member 4)
- HDGFL3 (HDGF like 3)
- CISD2 (CDGSH iron sulfur domain 2)
- NBEA (neurobeachin)
- CHORDC1 (cysteine and histidine rich domain containing 1)
- BCL2 (BCL2 apoptosis regulator)
- CNR1 (cannabinoid receptor 1)
- SRSF2 (serine and arginine rich splicing factor 2)
- CNTN5 (contactin 5)
- RAB6B (RAB6B, member RAS oncogene family)
- DDX50 (DExD-box helicase 50)
- EIF2S3 (eukaryotic translation initiation factor 2 subunit gamma)
- RBM33 (RNA binding motif protein 33)
